Organism: Homo sapiens
Source: Enrichr library RNA-Seq Disease Gene and Drug Signatures from GEO
Set type: genes differentially expressed between conditions of a GEO RNA-seq study
Resource: http://www.ncbi.nlm.nih.gov/geo/

Up-regulated or higher (494):
AC010970 ACOT7 ACOX1 ACTN1 ACTN4 ADAM9 ADGRE5 ADI1 ADIPOR1 AEN AHNAK AHNAK2 AHSA1 AK3 ALKBH5 ANKFY1 ANTXR1 AP1B1 AP2A1 AP2B1 AP3S1 API5 APLP2 APMAP ARF1
ARF4 ARHGAP35 ARHGDIA ARL6IP1 ARPC1B ARPC2 ASCC3 ASF1B ATF3 ATG12 ATP1A1 ATP1B3 ATP2A2 ATP2C1 ATP5F1E ATP6AP1 ATP6V0C ATP6V0D1 ATP6V0E1 ATP6V1D ATP6V1E1 ATP6V1F ATXN7L3B B2M BAG3
BCAP31 BCL2L11 BCL9L BRD2 BRK1 BSG BZW1 C12orf57 CA2 CACUL1 CACYBP CALM1 CALM2 CALM3 CANT1 CANX CAPN2 CASP7 CAV1 CAVIN1 CBX4 CCND1 CCND3 CCNT1 CD164
CD59 CD63 CD81 CDC34 CDC37 CDC42EP1 CDC42EP3 CDCP1 CDH1 CDH3 CDIPT CDK2AP1 CDKN1A CDKN2B CFL1 CHPF CKB CKS2 CLPTM1 CLPTM1L CLTC CLU CMTM6 CNN2 CNP
COL12A1 COPS6 CORO1C COTL1 CRABP2 CREBZF CRIP1 CTR9 CTSB CYB5R3 CYCS DAP DAPK3 DCAF7 DCTN5 DDOST DDX24 DDX5 DECR1 DGCR2 DHFR DIAPH1 DIS3 DNAJA1 DNAJA4
DNAJB11 DNM2 DSTN DYNLL1 DYNLL2 EFNB2 EFR3A EHD1 EID1 EIF2AK1 EIF4A3 EIF4EBP2 EIF4G2 EIF5 EIF5A EIF5B ELFN2 ELOVL5 EMC1 EMC7 EPCAM EPHA2 EPHB2 EPM2AIP1 EPN1
EPPK1 EREG EXOC7 F2RL1 FAM222A FAM53C FLNA FOSL1 FSCN1 FTH1 FTL FURIN FUS G3BP2 G6PD GAS6 GATAD2A GATC GDF15 GDI1 GET3 GHITM GLRX5 GLS GLUL
GNA11 GNAI2 GNAS GNL1 GNS GPAA1 GPRC5A GPX1 GRB2 GRN GRPEL1 GSPT1 GTF2B GUK1 H1-0 H2AX H3-3A H3-3B HACD2 HADHA HAPSTR1 HEXIM1 HLA-A HLA-B HLA-C
HLA-E HM13 HMGA2 HMGXB3 HS2ST1 HS6ST1 HSBP1 HSPA1B HSPA4L HSPB1 HSPE1 HSPH1 HTATIP2 IDI1 IFI30 IGF2R ILK ILRUN IQGAP1 ISG20L2 ITGA2 ITGA5 ITGB1 ITM2B ITM2C
JPT1 KDM5B KIAA2013 KPNA2 KRT23 LAMP1 LAPTM4B LETM1 LGALS3BP LGMN LMAN2 LMNA LPCAT1 LRP10 LRRC41 LSR M6PR MAGEB2 MANF MAP1LC3B MAP2K3 MAPK1 MAPRE2 MARCKSL1 MARVELD1
MAVS MBOAT7 MDK MDM2 MED29 MEPCE MFSD12 MICB MIDN MLEC MRFAP1 MRPL51 MRPS7 MSN MT-ATP6 MT-CO2 MT-CO3 MT-CYB MT-ND1 MT-ND2 MT-ND3 MT-ND4 MT-ND4L MT-ND5 MT-ND6
MTATP6P1 MTCH1 MTND2P28 MTPN MTRF1L MTRNR2L1 MTRNR2L12 MTRNR2L8 MYH9 MYL12A MYL12B MYL6 NAA50 NCBP1 NCOA4 NDUFAF3 NEMP1 NEU1 NFE2L1 NME1-NME2 NOMO1 NOP9 NPTXR NRDC NSF
NT5E NTSR1 OAT OAZ1 ODC1 OGDH OS9 P4HA2 P4HB PABIR2 PCMT1 PDIA3 PDIA4 PGAM1 PGK1 PGRMC1 PHB1 PHLDA2 PIEZO1 PIGG PIP4K2C PITRM1 PKM PLEC PLOD1
PLOD3 PLXNA3 PLXNB2 PMAIP1 PNP POLR2A POLR2B POLR2L PPM1D PPME1 PPP1CA PPP4R3B PRDX1 PRDX2 PRDX6 PREPL PRKACA PRKAR1A PRPF40A PSAP PSMD12 PSMD2 PTDSS1 PTOV1 PYGB
PYGL QARS RAB1A RAB5C RAB5IF RAB7A RAC1 RANBP6 RAP1B RBM15B RBM4 RETREG3 RHBDD2 RHOA RHOC RNF11 RNF145 RNF167 RNF40 RPN1 RPN2 RPS15 RPS19 RPS6KB1 RRAGA
RTN3 RTN4 S100A11 SAE1 SAP18 SBDS SBF1 SCRN1 SDC4 SDCBP SDF4 SDHC SEC23IP SEC61A1 SELENOW SEPHS2 SERF2 SERINC1 SERPINH1 SFN SHC1 SIGMAR1 SKA2 SKP1 SLC12A2
SLC12A4 SLC16A3 SLC25A39 SLC35B2 SLC39A9 SLC3A2 SLC7A5 SLC9D1 SMARCA5 SMG8 SMIM14 SMPD4 SNRNP70 SNRPD3 SNX3 SOD2 SPAG9 SPINT1 SPINT2 SPR SRP14 SRP54 SRPRB SRXN1 ST14
STAT3 STK17A SUPT6H SURF4 TAGLN2 TAX1BP3 TCP1 TFRC TM2D2 TM9SF2 TMA7 TMBIM6 TMCO1 TMED2 TMED5 TMED7 TMED9 TMEM123 TMEM127 TMEM132A TMEM167A TMEM230 TMEM59 TMX4 TNFRSF10B
TNFRSF10D TOB1 TOP1 TOX4 TP53 TPI1 TPM2 TPM3 TPM4 TPRG1L TRAPPC1 TRIAP1 TRIP12 TSPAN3 TSPYL1 TSPYL4 TUBA4A TUBB6 TUFT1 TXNDC17 UBA1 UBE2N UBE2V1 UBFD1 UROS
USP11 UTP3 VASP VCAN VCL VMP1 WDR1 WLS YBX3 YKT6 YME1L1 YWHAB YWHAQ YWHAZ ZMAT2 ZMAT3 ZMPSTE24 ZNF207 ZNHIT1

Down-regulated or lower (498):
ABCC1 ABCE1 ABHD10 ABLIM1 ACACA ACIN1 ACLY ACTB ACTG1 ADGRF1 AGO1 AGO2 AHCTF1 AHCY AHCYL1 AKAP12 ALDH1A3 ALDOA ANP32B ANP32E ANXA2 ANXA3 ARF6 ARHGAP11A ARHGAP18
ARHGAP29 ARPC4 ASNS ATF4 ATP5F1A ATP5F1B ATP5MC2 AZIN1 BAZ1B BCLAF1 BMS1 BTF3 BUB1B C1QBP CAD CALR CAPRIN1 CBX1 CBX3 CCAR1 CCAR2 CCNA2 CCNB1 CCT2 CCT3
CCT4 CCT5 CCT6A CCT7 CD44 CDC20 CDC27 CDCA7L CDK6 CDV3 CENPF CERS6 CFAP97 CHD1 CHD4 CHERP CLIC4 CNBP CNIH1 CNOT1 COPA COPB2 COPS3 COPZ1 CPNE3
CPSF6 CS CSDE1 CSE1L CSNK2A1 CTBP1 CTNNB1 CUL4B CYB5B CYC1 CYP24A1 CYP51A1 DAG1 DAZAP2 DBN1 DCAF1 DCBLD2 DCTN4 DDB1 DDIT4 DDX21 DDX39A DDX39B DDX3X DDX42
DDX46 DEK DHCR24 DHX9 DKC1 DNAAF5 DNAJB1 DNMBP DNMT1 DSC2 DSP ECPAS EEF1A2 EEF1B2 EEF1D EEF1G EEF2 EHF EIF1 EIF1AX EIF2S2 EIF3A EIF3B EIF3C EIF3CL
EIF3D EIF3E EIF3L EIF4A1 EIF4A2 EIF4B EIF4H ELAVL1 ENO1 EPRS1 ERRFI1 ESRP1 EWSR1 EZR FAF2 FAM168B FAM3C FASN FAT1 FBL FKBP4 FLII FXR1 G3BP1 GAPDH
GARS1 GART GCN1 GFPT1 GNB1 GNL3 GPI GRK6 GRSF1 GSR GTF2I HCFC1 HECTD1 HERC2 HGS HK2 HMGA1 HMGB1 HMGB2 HMGCR HNRNPA1 HNRNPA2B1 HNRNPA3 HNRNPC HNRNPD
HNRNPDL HNRNPH1 HNRNPH3 HNRNPK HNRNPL HNRNPM HNRNPR HNRNPU HP1BP3 HSP90AA1 HSP90AB1 HSPA8 HSPA9 HSPD1 HUWE1 HYOU1 IARS1 IER3 IGF2BP2 ILF3 IMPDH2 IPO5 IPO7 ITGB4 ITPR3
ITPRID2 IVNS1ABP KHDRBS1 KHSRP KIF1C KITLG KPNB1 KRT18 KRT19 KRT8 LARP1 LARS1 LBR LDHA LDHB LMAN1 LMNB1 LMNB2 LRPPRC LSM14A LYPLA1 MACF1 MACROH2A1 MALT1 MAP4
MAPRE1 MARS1 MAT2A MATR3 MBNL1 MCL1 MCM2 MCM3 MCM4 MCM5 MCM6 MCM7 MCMBP MDN1 MFN2 MKI67 MORF4L1 MRPL42 MTDH MTHFD1 MTHFD1L MTHFD2 MYC MYOF NAA15
NACA NAP1L1 NARS1 NASP NCAPD2 NCAPG NCAPH NDC1 NME2 NMT1 NOL11 NOLC1 NONO NOP53 NOP56 NPM1 NPM3 NQO1 NSD1 NSD2 NUCKS1 NUCLEOLIN NUDT21 NUP188 NUP205
NUP58 NUS1 PA2G4 PABPC1 PABPC4 PAFAH1B2 PAICS PAPOLA PCBP1 PCNP PDCD11 PDP1 PEG10 PHB2 PHGDH PHLDA1 PHLDB2 PLK1 PM20D2 POLA1 POLDIP3 POLE3 POLR2D PPIA PPRC1
PRKDC PRMT1 PRMT5 PRPF19 PRPF8 PRRC2A PSAT1 PSIP1 PSMA1 PSMD1 PSMD3 PSME3 PTBP1 PTBP3 PTGES3 PTK2 PTMA PTMAP5 PTPN11 PTPRF PUF60 PUM2 PYCR1 RAB8A RACK1
RAD21 RAD23A RAD23B RAN RANGAP1 RBM12 RBM3 RBMX RCC1 RCN1 RDX RPA1 RPL10 RPL10A RPL11 RPL12 RPL13A RPL14 RPL15 RPL17 RPL18A RPL19 RPL22L1 RPL23 RPL23A
RPL24 RPL27 RPL28 RPL29 RPL3 RPL31 RPL32 RPL34 RPL35A RPL37A RPL38 RPL4 RPL41 RPL5 RPL6 RPL7 RPL7A RPL7L1 RPL8 RPL9 RPL9P8 RPLP0 RPLP1 RPS11 RPS12
RPS14 RPS17 RPS18 RPS2 RPS20 RPS23 RPS3 RPS3A RPS4X RPS5 RPS6 RPS7 RPS8 RPSA RRM2 RSL24D1 SACS SAT1 SCD SELENOI SERBP1 SET SETD7 SF3A1 SF3B1
SF3B2 SF3B3 SFPQ SHMT2 SINHCAF SLC25A3 SLC25A5 SLC38A1 SLC38A2 SLC7A1 SLC7A11 SMARCA4 SMARCC1 SMARCE1 SMC1A SMC3 SMURF2 SNRNP200 SNRPA SNRPD2 SOCS6 SOX4 SREBF1 SREBF2 SRP72
SRPK1 SRRM2 SRRT SRSF1 SRSF10 SRSF2 SRSF3 SRSF7 SSH1 SSR1 SSR3 SSRP1 STIP1 STMN1 STRAP STT3A SUPT16H SUPT5H SYMPK SYNCRIP TAF15 TARS1 TBC1D9B TCF25 TCF3
TCOF1 THRAP3 TKT TLN1 TMPO TNFRSF21 TOMM20 TOP2A TOP2B TPR TPT1 TPX2 TRA2B TRAP1 TRIB3 TRIM28 TRRAP TUBA1B TUBB TXNDC5 TXNRD1 TYMS U2AF2 UBA2 UBAP2L
UBR4 UHMK1 UHRF1 UNG UQCRC2 URB1 USP22 USP5 USP7 UTP18 VCP VDAC1 VEZF1 WNT16 XPO1 XPO5 XPOT XRCC5 XRCC6 YARS1 YBX1 ZFR ZNF146

Set: POLR2D HCT116 knockdown GSE56788
Study: GSE56788
